T-0156
Homo sapiens, Enrichr library LINCS L1000 Chem Pert Consensus Sigs

Set type: genes differentially expressed after treatment with a drug or compound
Resource: https://maayanlab.cloud/sigcom-lincs/#/Download

Up-regulated or higher (245):
ADAT1, ADIRF, AIF1, AK4, ALOX5AP, ANGPTL2, AOC1, ASF1A, ATF1, ATG5, ATP5F1C, ATP5MG, AURKA, AZGP1, B3GNT2, BARD1, BEX1, BEX4, BIRC5, C1QA, CAMK2N1, CAPZA2, CCDC90B, CCL2, CCL20,
CCNA2, CCNC, CCNE2, CD248, CD300A, CD52, CD93, CDH11, CDK1, CDKN1B, CDKN3, CEACAM5, CEACAM6, CEMIP, CFI, CGRRF1, CKLF, CKS1B, CKS2, CLEC11A, CLEC2B, CLEC3B, CMC2, CNIH1, CNOT8,
COMMD10, COMMD8, COPS4, COX7A2, COX7B, COXFA4, COXFA4L2, CRIP2, CRYAB, CRYZ, CSGALNACT2, CTSH, CX3CR1, CXCL14, CYB5R4, CYP26B1, DCK, DCN, DCTPP1, DDR2, DEFB1, DHRS2, DLGAP5, DMAC2L, DPYSL2,
EAPP, ECT2, EGLN3, ETFB, EVI2A, F2RL1, FAR2, FCGRT, FPR1, FRZB, GCA, GEMIN2, GGH, GJA1, GMFB, GMFG, GPX2, GPX3, GSTM3, GTF2B, GUCY1A1, HBB, HIKESHI, HILPDA, HNMT,
HOPX, HPGD, HPGDS, HSPA14, HSPA2, HSPB8, ICAM2, ID2, ID4, IFNGR1, IGFBP4, IMPA2, ITGAE, ITGAM, ITGB2, JPT1, KCNE4, KRCC1, KRT10, LPAR1, LPAR6, LPL, LRRC17, LSM5, LST1,
LY6D, LY6E, LY86, LY96, LYZ, MAD2L1, MAFB, MCTS1, MED28, MNDA, MOB4, MRPL11, MRPL13, MRPL22, MRPL39, MRPL48, MS4A4A, MS4A6A, MYBPC1, NDUFB5, NDUFS4, NFU1, NNMT, NOTCH3, NPRL2,
NPY1R, NQO2, NREP, NUP37, NXT1, NXT2, ORC4, PCP4, PELI1, PELO, PFDN4, PGAM1, PJA2, PLA2G2A, PLAC8, PLBD1, PLCB1, PLK1, PLS3, PNO1, POLE2, POLR2I, POP4, PRKCB, PRKD3,
PSMA2, PSMA3, PSMA6, PSMD10, PYCARD, RAB32, RAPGEF5, RARRES2, RBM7, RBX1, RCN2, RGCC, RNASE1, RNASE6, RPA3, RPL26L1, RPL39L, RPS4Y1, RPS5, RSL24D1, S100A8, S100A9, S100P, SAMSN1, SDC2,
SELENOP, SELENOW, SIVA1, SKAP2, SKP1, SLC15A2, SLC25A46, SLC5A6, SLN, SNRNP25, SNRPD2, SPARCL1, SPC25, SPON2, SPTAN1, SUMO3, TFPI, THY1, TIMM8B, TIMM9, TIMP3, TMEM126B, TMEM14B, TMEM176A, TMEM176B,
TMEM50B, TMEM70, TMPO, TNFAIP6, TNNT1, TPM4, TPRKB, TRAPPC2L, TSPAN6, TSPAN8, TUBB2B, TXNDC9, TYROBP, UBE2S, VCAM1, VRK1, WASHC3, ZNF124, ZNF652, ZNHIT3

Down-regulated or lower (238):
ABCC5, ABCF1, ACADVL, ACLY, ACSL1, ADAR, ADCY1, ADRB2, AHCYL1, AKAP8L, ALDH1A1, ALDH1A3, AMDHD2, ANPEP, AP3D1, APOD, AQP3, ARFGAP1, ARGLU1, ARHGEF18, ATP6AP1, ATP9A, ATRN, BASP1, BAZ2A,
CACNA1D, CAPRIN2, CCNL2, CD40, CDK5RAP3, CHGB, CLCN7, CLUH, COBL, COL4A5, COL9A2, COPB2, COPG1, CPB1, CPS1, CREB3L2, CRELD1, CRISP3, CSAD, CSNK1G2, CTBP2, CTSA, CTSB, CXCL2, CYP1B1,
CYP2E1, DEPTOR, DMXL2, DNAJB2, DNAJC6, DNMT1, DYNC1H1, ECPAS, EEF2, EIF3A, EIF5B, ENTPD4, ERP29, FAM50A, FKBP11, FN1, FNDC3B, FUCA1, FUS, GALNT2, GALNT7, GNA11, GNAS, GOLGA4, GOLGA8A,
GOLM1, GRIA2, GSDME, HDLBP, HERC2, HK1, HMGA1, HNRNPA1, HSP90B1, HSPA5, HUWE1, IGF2BP3, IGF2R, IGHMBP2, IGLL1, IKBKE, IQSEC1, IRS2, ITGA3, ITK, KANK1, KCNN4, KCTD7, KHDC4, KRT7,
KRT81, LAMP1, LEF1, LIPG, LPIN1, LRBA, LRP4, LTBP2, LUC7L3, LYST, MAMLD1, MAN1C1, MAP7, METRN, MICAL2, MKNK2, MKRN1, MRC2, MT1E, MT1G, MT1H, MT2A, MYH10, MYO5C, MYOF,
NAV2, NEK9, NFIB, NINL, NMT1, NPIPA1, NPY, NR2F1, NXN, ORC1, OSBPL10, P4HTM, PABPC4, PAEP, PAN2, PARP8, PAX5, PBX3, PBXIP1, PCDH9, PDK4, PER1, PFKM, PILRB, PLA2G15,
PMEPA1, PNISR, PNN, POU2AF1, PRKRIP1, PRP4K, PRPF8, PRSS21, PSMD2, PTCH1, PXN, RABEP2, RAD23B, RALGDS, RBM6, RETSAT, RGS20, RHOBTB3, RNF167, RPL10, RRBP1, RRS1, RSRP1, SAFB2, SCG5,
SCGB1D2, SCGB2A1, SCGB2A2, SCRIB, SEMA3C, SERINC3, SERPINE2, SETD6, SFRP1, SHC1, SIDT2, SLAMF1, SLC1A3, SLC75A1, SLTM, SMARCA2, SNAP25, SNCA, SND1, SNX1, SPOCK1, SRC, SRPX, SRSF11, SRSF4,
SSBP2, SYBU, SYT17, TAPBP, TARBP1, TENT5A, TFPI2, TGFBI, TGM2, THOC2, TIMM22, TIMP1, TKTL1, TLE1, TMEM255A, TNFAIP3, TNIK, TPCN1, TPD52, TPM2, TULP4, TYK2, UAP1L1, UBAP2, UBR4,
UPF3A, UPF3B, UTP14A, VCL, VPS13B, WDR19, WDR7, WNT5B, XK, XPC, YBX3, ZMYND8, ZNF692
